Organism: Homo sapiens
Source: Harmonizome dataset LINCS L1000 CMAP CRISPR Knockout Consensus Signatures
Set type: gene perturbation
Association: gene-gene associations by differential expression of gene A following perturbation of gene B
Measurement: gene expression by L1000 assay

Increased expression (250):
MAP7, NPTX2, ENPP2, ZNF395, TFF1, NVL, LGALS4, HSPA1A, HSPB1, CTBP2, L1CAM, TXLNA, ZMYND8, MYRF, CIAO3, RETREG1, MTUS1, HMGCS1, CA2, CNPY3, VNN1, AKAP8, IPO13, SLC38A1, GNAI1,
RGS5, HSPA2, MSLN, ALDH1A1, ASS1, PON3, BMP2, CASP10, KLF6, GAS6, CCND3, TACC2, PKP4, ELANE, PCK1, DEGS1, RABEP2, DHCR24, MYO1D, FKBP5, AMH, ARG1, INA, INSR, SLC1A1,
BRCA1, PYCARD, IFRD2, ARNT2, FBN2, SLPI, MAOA, SLC39A8, FIS1, SHB, NNMT, SULT1C2, MYH10, SLCO3A1, PRTN3, COG7, MUC2, GAB2, JPT2, HYOU1, GAL, EDN3, PLEKHA1, CXCL14, CEACAM7,
TNIP1, APLP1, SLC31A2, ACAT2, ZDHHC11, MMP3, DDR2, CFH, NXN, ERBB3, SDC1, SNAP25, WWC1, ITM2C, AOPEP, PLA1A, RAP1GAP2, ZNF721, PAPSS2, NOP56, CES1, FKBP4, FA2H, TRIM14, CHGB,
NFATC2IP, SNX13, MLXIP, HNRNPA1, MVP, UGT2B15, SOD2, FXYD2, HOMER2, SHTN1, PCSK1, FAM13A, CYP3A5, SDHAP1, PTPN3, FDPS, RGCC, MS4A12, GALNT14, RBPJ, PLAAT3, RAB13, SYT1, MYBL2, EXT1,
PLLP, STAT3, SEZ6L2, GABRB3, TM4SF4, AKR1C1, BLNK, ADAMDEC1, HMGCS2, SCGB2A1, PRUNE2, MUC5B, CHRNA3, KLF5, ZFP36L2, DTX4, CAV2, EIF6, MUC4, INAVA, ABCC3, ZNF160, ZDHHC14, ARHGEF10, CRYM,
SGK1, SFTPB, CDA, GCNT3, CPE, DNAJC6, MYH11, PER1, ARHGEF18, ANXA4, RAB32, ILF3, GLB1L2, NBEA, PLXNA1, CTDSPL, TTC39A, RPL10, GRB7, ARG2, SAMD4A, KMT2A, PTGS2, NCAPD2, C14orf132,
SDHA, IL1R1, AUP1, SCNN1A, NUDC, FGFR1, RUFY2, OGDHL, IL1R2, CDIPT, IQCK, AQP8, CXCL1, CD40, PPFIBP2, GLA, PMM2, MAB21L2, LRP4, BHLHE41, DSG1, CXADR, ESR1, BCAR3, ADCY1,
NPIPB3, BAG1, RAB40B, NR2F6, RBM5, RBM39, NEFM, PHF10, ATRX, CLGN, KLF4, KIF1A, SPAG1, SST, HELLS, ALOX15B, EZR, LITAF, SRSF4, ACKR3, RBPMS, PIK3C2B, ETNPPL, TUFM, HSPA5,
ADAMTS1, IVNS1ABP, SLC3A1, SPR, PIP, KIF23, RRBP1, IL18, PDZK1IP1, GRB14, CHAF1A, ESYT1, MRPS15, SRSF10, BPHL, CXCL9, PPFIBP1, PNMA8A, TWIST1, ETFB, VPS51, HERC2, JUP, SOCS1, PDCD4

Decreased expression (249):
TMEM158, SSBP2, GABRP, FABP7, ID4, PHLDA1, EFEMP1, MB, TM4SF1, LTF, AGT, SERPINB2, SRPX, KRT19, ADO, LRRC17, MYBPC1, KRT15, RTN2, HNMT, SLN, LGALS1, ITM2A, POSTN, CKM,
GALNT1, ACTA1, GPM6B, CRYAB, RHOBTB3, LGALS3, MT1E, TTN, DCN, SERPINE2, PSMD10, PTN, SERPINF1, ARHGEF6, GGH, ALDH1A3, ALDH7A1, OSBPL8, KLF10, EGR2, NXT2, VTCN1, ANXA5, NIBAN1, RPS5,
TNNC1, TACSTD2, KRT5, AKAP7, CNN3, STK38L, LCP1, SLC15A2, KRT13, CTSH, GAS1, ZIC1, APOBEC3G, NES, LUM, LY86, PDLIM5, EMP1, TCTA, MARCKSL1, ELF5, CHSY1, TAGLN, CD99, ALOX5,
MYL1, XYLT1, NR2F1, METRN, TNNT1, TIMP3, FBLN1, NREP, MT1H, NDP, ASF1A, HS2ST1, ACTA2, SLC16A4, S100B, PLCB1, TNNC2, FXYD3, MMP11, CHI3L2, MT1HL1, PLEKHB1, SGCB, ABCA1, HOPX,
S100A2, SLC25A4, UBE2E1, TMEM14A, PMP22, NRN1, FKBP1B, SCRG1, WASHC4, NDRG2, KLHL41, GLIPR1, GSTA4, TRPS1, SFRP1, GPM6A, PDP1, TSPAN6, SFRP4, LSP1, AFP, ADCY7, PHYH, ECM2, ACTN2,
MDFIC, NID1, IFI44L, PFN2, COL5A2, SELL, CSTA, PCLAF, SELENOF, LY96, ACTC1, AP1S2, MT1X, MGP, LPXN, CCSER2, ARID4A, LEF1, CYP4B1, MYL2, CD59, TSPAN13, SEC24A, RBM7, NRBF2,
RPA3, IL1RN, TNFAIP6, KRT23, JCHAIN, COL11A1, LPAR6, PKIA, PDE4DIP, LMO2, COL14A1, SPTSSA, LDB2, IGFBP6, SMYD3, MT1G, GATM, LRIF1, CNTN1, SPATS2L, SKP1, ENO3, CD302, FZD1, NPY1R,
PAPSS1, HS3ST1, SPARC, TNFSF4, SERPINB5, LHFPL2, PDZRN3, ENC1, TSPAN7, GLRX, GPR65, PLTP, SLC2A10, HEY1, SPP1, SH3BGR, MXRA7, SAR1B, B3GNT2, SEC23A, CFI, VCAN, FGF1, CSRP2, PRKAR2B,
DKK1, ARHGDIB, CAPRIN1, MEX3C, PLBD1, GSTT1, CLCN3, POLB, WWTR1, TSPYL4, TNNI1, ITPRID2, ATP13A3, CSRP3, ATP6V0E2, ARPC5, PLS3, UBE2N, FMO2, S100A10, REEP5, TNNI2, CEL, TUBB2A, ANKRD46,
FXYD1, FABP4, ANK2, IL2RG, VPS35, LDLRAD4, CCR1, MT1F, SRPX2, RGS4, DCK, CDC42EP4, P4HA1, EAPP, PPM1H, ITGA6, GFAP, SRC, ARL6IP1, LHFPL6, CAPN6, MRPS30, DMD, SOX9

Gene set: CLEC1A
C-type lectin domain family 1 member A (NCBI Entrez Gene Database, 51267)
Link: https://ncbi.nlm.nih.gov/gene/51267
